Organism: Mus musculus
Source: Enrichr library SysMyo Muscle Gene Sets
Set type: genes differentially expressed in disease samples or models against controls
Resource: http://sys-myo.rhcloud.com/

Down-regulated or lower (142):
- 1110004F10Rik (RIKEN cDNA 1110004F10 gene)
- Aasdhppt (aminoadipate-semialdehyde dehydrogenase-phosphopantetheinyl transferase)
- Abtb2 (ankyrin repeat and BTB domain containing 2)
- Acsl4 (acyl-CoA synthetase long-chain family member 4)
- Acvr2a (activin receptor IIA)
- Adsl (adenylosuccinate lyase)
- Aff4 (AF4/FMR2 family, member 4)
- AI464131
- AI597479 (expressed sequence AI597479)
- Aimp2 (aminoacyl tRNA synthetase complex-interacting multifunctional protein 2)
- Alkbh7 (alkB homolog 7)
- Amfr (autocrine motility factor receptor)
- Angptl2 (angiopoietin-like 2)
- Apobec2 (apolipoprotein B mRNA editing enzyme, catalytic polypeptide 2)
- Asf1a (anti-silencing function 1A histone chaperone)
- C1qtnf12 (C1q and tumor necrosis factor related 12)
- Ca8 (carbonic anhydrase 8)
- Cand2 (cullin associated and neddylation dissociated 2 (putative))
- Ccdc43 (coiled-coil domain containing 43)
- Cdc42ep3 (CDC42 effector protein 3)
- Cdkn1c (cyclin dependent kinase inhibitor 1C)
- Cfap68 (cilia and flagella associated protein 68)
- Ciao2a (cytosolic iron-sulfur assembly component 2A)
- Coxfa4l2 (cytochrome c oxidase associated subunit FA4L2)
- Ctnnbip1 (catenin beta interacting protein 1)
- Cyb5b (cytochrome b5 type B)
- Dhx32 (DEAH-box helicase 32 (putative))
- Dmxl1 (Dmx-like 1)
- Dnajb5 (DnaJ heat shock protein family (Hsp40) member B5)
- Dr1 (down-regulator of transcription 1)
- Dusp8 (dual specificity phosphatase 8)
- Dynll2 (dynein light chain LC8-type 2)
- Emc4 (ER membrane protein complex subunit 4)
- Enoph1 (enolase-phosphatase 1)
- Epdr1 (ependymin related 1)
- Ergic2 (ERGIC and golgi 2)
- Exosc7 (exosome component 7)
- Fam20c (FAM20C, golgi associated secretory pathway kinase)
- Fbxo8 (F-box protein 8)
- Fgf6 (fibroblast growth factor 6)
- Fhod3 (formin homology 2 domain containing 3)
- Fkbp4 (FK506 binding protein 4)
- Gcdh (glutaryl-Coenzyme A dehydrogenase)
- Glrx (glutaredoxin)
- Gnptg (N-acetylglucosamine-1-phosphotransferase, gamma subunit)
- Golph3 (golgi phosphoprotein 3)
- Gphn (gephyrin)
- Gpr180 (G protein-coupled receptor 180)
- Gsdme (gasdermin E)
- Gstm5 (glutathione S-transferase, mu 5)
- H2bc21 (H2B clustered histone 21)
- Hccs (holocytochrome c synthetase)
- Hivep2 (human immunodeficiency virus type I enhancer binding protein 2)
- Homer1 (homer scaffolding protein 1)
- Inmt (indolethylamine N-methyltransferase)
- Insig2 (insulin induced gene 2)
- Irs1 (insulin receptor substrate 1)
- Itpr1 (inositol 1,4,5-trisphosphate receptor 1)
- Jam2 (junction adhesion molecule 2)
- Kazald1 (Kazal-type serine peptidase inhibitor domain 1)
- Kcnj8 (potassium inwardly-rectifying channel, subfamily J, member 8)
- Krt222 (keratin 222)
- Lama2 (laminin, alpha 2)
- Lgr4 (leucine-rich repeat-containing G protein-coupled receptor 4)
- Lingo3 (leucine rich repeat and Ig domain containing 3)
- Lrig1 (leucine-rich repeats and immunoglobulin-like domains 1)
- Lrp4 (low density lipoprotein receptor-related protein 4)
- Lrrc38 (leucine rich repeat containing 38)
- Lrrc39 (leucine rich repeat containing 39)
- Lsm14a (LSM14A mRNA processing body assembly factor)
- Mamdc2 (MAM domain containing 2)
- Mcrip2 (MAPK regulated corepressor interacting protein 2)
- Mlxip (MLX interacting protein)
- Mpst (mercaptopyruvate sulfurtransferase)
- Mr1 (major histocompatibility complex, class I-related)
- Mrpl34 (mitochondrial ribosomal protein L34)
- Mtif2 (mitochondrial translational initiation factor 2)
- Mzt1 (mitotic spindle organizing protein 1)
- Naa15 (N(alpha)-acetyltransferase 15, NatA auxiliary subunit)
- Naa50 (N(alpha)-acetyltransferase 50, NatE catalytic subunit)
- Ndufaf4 (NADH:ubiquinone oxidoreductase complex assembly factor 4)
- Nmnat1 (nicotinamide nucleotide adenylyltransferase 1)
- Nr1d1 (nuclear receptor subfamily 1, group D, member 1)
- Osbpl6 (oxysterol binding protein-like 6)
- Pkia (protein kinase inhibitor, alpha)
- Pla2g4e (phospholipase A2, group IVE)
- Pnkd (paroxysmal nonkinesiogenic dyskinesia)
- Popdc2 (popeye domain containing 2)
- Ppat (phosphoribosyl pyrophosphate amidotransferase)
- Pptc7 (PTC7 protein phosphatase homolog)
- Pstk (phosphoseryl-tRNA kinase)
- Qser1 (glutamine and serine rich 1)
- Rab28 (RAB28, member RAS oncogene family)
- Rab3a (RAB3A, member RAS oncogene family)
- Rai2 (retinoic acid induced 2)
- Rarb (retinoic acid receptor, beta)
- Rchy1 (ring finger and CHY zinc finger domain containing 1)
- Retnla (resistin like alpha)
- Rfesd (Rieske (Fe-S) domain containing)
- Rfk (riboflavin kinase)
- Rnf11 (ring finger protein 11)
- Rnft1 (ring finger protein, transmembrane 1)
- Rpl36a (ribosomal protein L36A)
- Rps6kc1 (ribosomal protein S6 kinase C1)
- Rras2 (RAS oncogene related 2)
- Sec61a2 (SEC61 translocon subunit alpha 2)
- Sh3kbp1 (SH3-domain kinase binding protein 1)
- Sir2l1 (SIR2 antiphage like 1)
- Slc2a4 (solute carrier family 2 (facilitated glucose transporter), member 4)
- Slc41a3 (solute carrier family 41, member 3)
- Slc9a2 (solute carrier family 9 (sodium/hydrogen exchanger), member 2)
- Smco1 (single-pass membrane protein with coiled-coil domains 1)
- Smoc2 (SPARC related modular calcium binding 2)
- Snrnp27 (small nuclear ribonucleoprotein 27 (U4/U6.U5))
- Snx14 (sorting nexin 14)
- Socs6 (suppressor of cytokine signaling 6)
- Sorl1 (sortilin-related receptor, LDLR class A repeats-containing)
- Sos2 (SOS Ras/Rho guanine nucleotide exchange factor 2)
- Spa17 (sperm autoantigenic protein 17)
- Spry2 (sprouty RTK signaling antagonist 2)
- Srebf1 (sterol regulatory element binding transcription factor 1)
- St3gal6 (ST3 beta-galactoside alpha-2,3-sialyltransferase 6)
- Tatdn1 (TatD DNase domain containing 1)
- Tcea3 (transcription elongation factor A (SII), 3)
- Tfrc (transferrin receptor)
- Thbs4 (thrombospondin 4)
- Timm9 (translocase of inner mitochondrial membrane 9)
- Tmcc2 (transmembrane and coiled-coil domains 2)
- Tmem38a (transmembrane protein 38A)
- Tmem70 (transmembrane protein 70)
- Tmtc1 (transmembrane and tetratricopeptide repeat containing 1)
- Trak2 (trafficking protein, kinesin binding 2)
- Trim35 (tripartite motif-containing 35)
- Uba3 (ubiquitin-like modifier activating enzyme 3)
- Wwp1 (WW domain containing E3 ubiquitin protein ligase 1)
- Zbtb11 (zinc finger and BTB domain containing 11)
- Zdhhc5 (zinc finger, DHHC domain containing 5)
- Zfp62 (zinc finger protein 62)
- Zfp706 (zinc finger protein 706)
- Zfp946 (zinc finger protein 946)
- Zfyve21 (zinc finger, FYVE domain containing 21)
- Zscan12 (zinc finger and SCAN domain containing 12)

Set: MGS1382 Murine muscle 1d post treatment TLR4 agonist Alum v control PBS treated GSE43373
Study: GSE43373
